Organism: Homo sapiens
Source: Harmonizome dataset Tahoe Therapeutics Tahoe 100M Perturbation Atlas
Set type: drug perturbation
Association: gene-drug perturbation associations by differential expression of gene following drug perturbation
Measurement: gene expression by RNA-seq

Increased expression (100):
- TRIO (trio Rho guanine nucleotide exchange factor)
- HSP90AB1 (heat shock protein 90 alpha family class B member 1)
- KCNMA1 (potassium calcium-activated channel subfamily M alpha 1)
- HDAC9 (histone deacetylase 9)
- ABL2 (ABL proto-oncogene 2, non-receptor tyrosine kinase)
- DCBLD2 (discoidin, CUB and LCCL domain containing 2)
- LDHA (lactate dehydrogenase A)
- PALM2AKAP2 (PALM2 and AKAP2 fusion)
- NAV2 (neuron navigator 2)
- FNDC3B (fibronectin type III domain containing 3B)
- HSP90AA1 (heat shock protein 90 alpha family class A member 1)
- GBE1 (1,4-alpha-glucan branching enzyme 1)
- RHOBTB3 (Rho related BTB domain containing 3)
- GAPDH (glyceraldehyde-3-phosphate dehydrogenase)
- CENPF (centromere protein F)
- TPM3 (tropomyosin 3)
- ABCA1 (ATP binding cassette subfamily A member 1)
- SQSTM1 (sequestosome 1)
- PLOD2 (procollagen-lysine,2-oxoglutarate 5-dioxygenase 2)
- HIVEP2 (HIVEP zinc finger 2)
- MDM2 (MDM2 proto-oncogene)
- HSPA5 (heat shock protein family A (Hsp70) member 5)
- CD44 (CD44 molecule (IN blood group))
- HNRNPA2B1 (heterogeneous nuclear ribonucleoprotein A2/B1)
- CTNNA1 (catenin alpha 1)
- RUNX1 (RUNX family transcription factor 1)
- MAP1B (microtubule associated protein 1B)
- CDH13 (cadherin 13)
- ASPH (aspartate beta-hydroxylase)
- MYOF (myoferlin)
- HSPD1 (heat shock protein family D (Hsp60) member 1)
- HSP90B1 (heat shock protein 90 beta family member 1)
- YWHAZ (tyrosine 3-monooxygenase/tryptophan 5-monooxygenase activation protein zeta)
- NPM1 (nucleophosmin 1)
- AFF4 (ALF transcription elongation factor 4)
- PTPN14 (protein tyrosine phosphatase non-receptor type 14)
- PDIA3 (protein disulfide isomerase family A member 3)
- YWHAE (tyrosine 3-monooxygenase/tryptophan 5-monooxygenase activation protein epsilon)
- MSN (moesin)
- B2M (beta-2-microglobulin)
- SPTBN1 (spectrin beta, non-erythrocytic 1)
- ELL2 (elongation factor for RNA polymerase II 2)
- ETS1 (ETS proto-oncogene 1, transcription factor)
- ITGB1 (integrin subunit beta 1)
- CANX (calnexin)
- PCBP2 (poly(rC) binding protein 2)
- DSPP (dentin sialophosphoprotein)
- STAT1 (signal transducer and activator of transcription 1)
- RTN4 (reticulon 4)
- ANXA2 (annexin A2)
- LOC112694756 (uncharaterized LOC112694756)
- TPM4 (tropomyosin 4)
- ERO1A (endoplasmic reticulum oxidoreductase 1 alpha)
- UAP1 (UDP-N-acetylglucosamine pyrophosphorylase 1)
- ZNF292 (zinc finger protein 292)
- SLC39A11 (solute carrier family 39 member 11)
- XPO1 (exportin 1)
- MACF1 (microtubule actin crosslinking factor 1)
- ERBIN (erbb2 interacting protein)
- EIF4G2 (eukaryotic translation initiation factor 4 gamma 2)
- GOLGA4 (golgin A4)
- MYH9 (myosin heavy chain 9)
- POTEF (POTE ankyrin domain family member F)
- PKM (pyruvate kinase M1/2)
- PBX3 (PBX homeobox 3)
- EEF2 (eukaryotic translation elongation factor 2)
- FNIP1 (folliculin interacting protein 1)
- ENO1 (enolase 1)
- ADAM9 (ADAM metallopeptidase domain 9)
- PABPC1 (poly(A) binding protein cytoplasmic 1)
- PTK2 (protein tyrosine kinase 2)
- SUCO (SUN domain containing ossification factor)
- GLS2 (glutaminase 2)
- ANXA5 (annexin A5)
- EGFR (epidermal growth factor receptor)
- KLF7 (KLF transcription factor 7)
- ZSWIM6 (zinc finger SWIM-type containing 6)
- TAOK1 (TAO kinase 1)
- FSTL1 (follistatin like 1)
- ANO6 (anoctamin 6)
- TNIP1 (TNFAIP3 interacting protein 1)
- PICALM (phosphatidylinositol binding clathrin assembly protein)
- CDK6 (cyclin dependent kinase 6)
- STAT3 (signal transducer and activator of transcription 3)
- IL6ST (interleukin 6 cytokine family signal transducer)
- SET (SET nuclear proto-oncogene)
- FLNB (filamin B)
- RND3 (Rho family GTPase 3)
- ARIH1 (ariadne RBR E3 ubiquitin protein ligase 1)
- MBNL2 (muscleblind like splicing regulator 2)
- DST (dystonin)
- SMG1 (SMG1 nonsense mediated mRNA decay associated PI3K related kinase)
- HSPA9 (heat shock protein family A (Hsp70) member 9)
- TMSB4X (thymosin beta 4 X-linked)
- IFIT2 (interferon induced protein with tetratricopeptide repeats 2)
- JUN (Jun proto-oncogene, AP-1 transcription factor subunit)
- ASAP1 (ArfGAP with SH3 domain, ankyrin repeat and PH domain 1)
- KPNA4 (karyopherin subunit alpha 4)
- PRKAG2 (protein kinase AMP-activated non-catalytic subunit gamma 2)
- HELZ (helicase with zinc finger)

Decreased expression (100):
IGFBP3 SPARC VIM PLAT TMSB10 ADAMTS6 HLA-B SERPINE1 COL8A1 LMNA DIRAS3 FBN1 NDRG1 LOX COL5A1 COL1A2 TPT1 ZBTB20 CAVIN1 HLA-C SCD ABI3BP SERPINE2 THBS2 KCNQ5
FN1 MX2 PRSS23 LOXL2 PODXL IFITM1 SEMA5A MRPS6 COL1A1 P4HA2 CACNA2D3 SUCNR1 IFITM3 ARL4C RABGEF1 S100A11 NAV1 PSD3 PXDN MT1X CTSB PRRX1 JAZF1 KRT81 TM4SF1
EHBP1 MYL12A ERGIC1 HSPB1 COL6A1 SLC5A3 ARL15 DKK3 IFI6 WARS1 HLA-E MRC2 PTMA SERPINB6 MARCKS GOLGA2 LINGO2 FRMD4A ENO2 FTL MEIS2 CD81 TMEM158 AKAP12 ITGA5
SOD2 RNF213 RPL35A HLA-A INTS6 FRMD5 TPM1 IFIH1 DKK1 COL18A1 CCM2 SEC61G ZBTB7A MXRA5 RRBP1 PTPRF MMP14 MYADM CDK12 CEP112 COL6A2 RPS6KC1 EDF1 GCC2 THY1

Set: BI-78D3_A-172
BI-78D3 perturbation in A-172 cell line (Tahoe Therapeutics)
